# Vinblastine (sulfate)_LOX-IMVI

Organism: Homo sapiens
Source: Harmonizome dataset Tahoe Therapeutics Tahoe 100M Perturbation Atlas
Set type: drug perturbation
Association: gene-drug perturbation associations by differential expression of gene following drug perturbation
Measurement: gene expression by RNA-seq

Vinblastine (sulfate) perturbation in LOX-IMVI cell line (Tahoe Therapeutics)

Increased expression (100):
HSP90B1, AKAP12, PABPC1, DTNA, P4HA1, DST, VIM, RUNX1, MMP12, PLOD2, HSPA5, GBE1, TRIO, HSP90AB1, FNDC3B, SPAG9, CD109, ERRFI1, KTN1, NUP58, CD44, UBA6, UBR5, PBX3, JUN,
KMT2E, PTMA, ELL2, FN1, EPB41L2, ETS1, PDIA3, MXI1, KDM2A, NEDD4, P4HB, LIMS1, CANX, MYH9, MAP2K1, TPM3, ABCA1, EEF1A1, SERPINE1, FMNL2, SAMD4A, IGF2BP2, HSPD1, RBPJ, WDR45B,
KDM3A, HNRNPU, HELZ, EIF3A, RNF145, ESYT2, SLC2A3, BTAF1, MYO1B, MAP4K5, HILPDA, GOLGA4, ATF3, ZFAND3, SCAF11, BNIP3, TMOD3, PPP1R15A, MSANTD3, MYOF, PICALM, TPM4, MED13, PSMD14, ARID2,
ZNF292, USP3, ZNF148, FRMD6, TSC22D2, MSN, HOOK2, ADAM9, ZNF207, TPR, COPA, ABL2, KIF13A, PCBP2, RAB6A, SEPTIN7, SPATS2L, ERBIN, WAC, FNBP1L, ARHGAP21, KMT2C, BIRC6, ANXA2, LMAN1

Decreased expression (100):
GAPDH TMSB10 FTL MT2A ASPH GPC6 PRKG1 ADAMTS6 RPL23 TPT1 ANK3 RPS3 RPL12 KIAA1217 SAMD3 HMGA2 LSAMP RPS19 SLC8A1 PTPRG PHACTR1 RPS12 RPL37A RPL31 NTM
RPL35A RPL19 EXT1 RPS24 RPL9 RPLP2 KIAA1549L SRGAP1 DSCAM RPL32 RPS17 YBX3 RPL26 RPLP1 NABP1 ACTG1 RPLP0 NETO1 ESM1 CDH13 RPL30 KISS1 CFAP251 CDK14 RPS23
SDCCAG8 NACA ZNF804A RPL36 RPL11 ANTXR2 EIF1 RPL36A RPS27A SMURF2 RPS25 TM4SF1 KCNMA1 TPI1 HNRNPH1 RFX8 ENKUR PDE4D MARCHF4 DOCK4 IMMP2L RPS13 DPYD MSR1 UQCRB
INTS6 AEBP2 RPL27 WNT2B RPL35 RPS21 ARPC2 RALY PFN1 LOC112694756 RPL37 NEDD4L VCL RPS8 MYL12B RPL13A PTCHD4 RPL34 BRIP1 RPS4X MBD5 EIF4A1 RPL21 SLC20A2 DDAH1
